ETC-206_A-172
Homo sapiens, Harmonizome dataset Tahoe Therapeutics Tahoe 100M Perturbation Atlas

ETC-206 perturbation in A-172 cell line (Tahoe Therapeutics)

Set type: drug perturbation
Association: gene-drug perturbation associations by differential expression of gene following drug perturbation
Measurement: gene expression by RNA-seq

Increased expression (100):
- HSP90AB1 (heat shock protein 90 alpha family class B member 1)
- AHNAK (AHNAK nucleoprotein)
- VIM (vimentin)
- POTEF (POTE ankyrin domain family member F)
- HSP90AA1 (heat shock protein 90 alpha family class A member 1)
- CALR (calreticulin)
- SPARC (secreted protein acidic and cysteine rich)
- PLAT (plasminogen activator, tissue type)
- COL3A1 (collagen type III alpha 1 chain)
- PODXL (podocalyxin like)
- ENO1 (enolase 1)
- TPM3 (tropomyosin 3)
- CENPF (centromere protein F)
- AHNAK2 (AHNAK nucleoprotein 2)
- HSP90B1 (heat shock protein 90 beta family member 1)
- UCHL1 (ubiquitin C-terminal hydrolase L1)
- MYL6 (myosin light chain 6)
- ACTG1 (actin gamma 1)
- ASPH (aspartate beta-hydroxylase)
- PALM2AKAP2 (PALM2 and AKAP2 fusion)
- NPM1 (nucleophosmin 1)
- TMSB4X (thymosin beta 4 X-linked)
- LDHA (lactate dehydrogenase A)
- CD44 (CD44 molecule (IN blood group))
- FSTL1 (follistatin like 1)
- APP (amyloid beta precursor protein)
- MYH9 (myosin heavy chain 9)
- AKAP12 (A-kinase anchoring protein 12)
- NFE2L1 (NFE2 like bZIP transcription factor 1)
- PRRC2C (proline rich coiled-coil 2C)
- MT2A (metallothionein 2A)
- TPM4 (tropomyosin 4)
- LAMC1 (laminin subunit gamma 1)
- SET (SET nuclear proto-oncogene)
- MCL1 (MCL1 apoptosis regulator, BCL2 family member)
- SPTBN1 (spectrin beta, non-erythrocytic 1)
- EEF2 (eukaryotic translation elongation factor 2)
- PTPN14 (protein tyrosine phosphatase non-receptor type 14)
- HDAC9 (histone deacetylase 9)
- HSPA8 (heat shock protein family A (Hsp70) member 8)
- S100A6 (S100 calcium binding protein A6)
- BZW1 (basic leucine zipper and W2 domains 1)
- DNAJC5 (DnaJ heat shock protein family (Hsp40) member C5)
- SRRM2 (serine/arginine repetitive matrix 2)
- PPFIBP1 (PPFIB scaffold protein 1)
- EIF4A1 (eukaryotic translation initiation factor 4A1)
- CALM1 (calmodulin 1)
- EZR (ezrin)
- RPS3 (ribosomal protein S3)
- MDM2 (MDM2 proto-oncogene)
- BNIP3 (BCL2 interacting protein 3)
- LAMB1 (laminin subunit beta 1)
- DOCK5 (dedicator of cytokinesis 5)
- HSPD1 (heat shock protein family D (Hsp60) member 1)
- ERRFI1 (ERBB receptor feedback inhibitor 1)
- SPDL1 (spindle apparatus coiled-coil protein 1)
- BAZ1B (bromodomain adjacent to zinc finger domain 1B)
- CSTB (cystatin B)
- NIBAN2 (niban apoptosis regulator 2)
- EIF2AK2 (eukaryotic translation initiation factor 2 alpha kinase 2)
- EIF1 (eukaryotic translation initiation factor 1)
- PTMA (prothymosin alpha)
- GLIS3 (GLIS family zinc finger 3)
- CDH13 (cadherin 13)
- CDH2 (cadherin 2)
- IGFN1 (immunoglobulin like and fibronectin type III domain containing 1)
- NEK7 (NIMA related kinase 7)
- ITPR3 (inositol 1,4,5-trisphosphate receptor type 3)
- ITGA3 (integrin subunit alpha 3)
- CDPF1 (cysteine rich DPF motif domain containing 1)
- TLN1 (talin 1)
- DNMBP (dynamin binding protein)
- RRM2 (ribonucleotide reductase regulatory subunit M2)
- ANKRD11 (ankyrin repeat domain 11)
- PKM (pyruvate kinase M1/2)
- MKI67 (marker of proliferation Ki-67)
- DSPP (dentin sialophosphoprotein)
- SLC4A7 (solute carrier family 4 member 7)
- ALCAM (activated leukocyte cell adhesion molecule)
- MAP1B (microtubule associated protein 1B)
- SEPTIN7 (septin 7)
- CTSB (cathepsin B)
- TOP2A (DNA topoisomerase II alpha)
- CAVIN1 (caveolae associated protein 1)
- MSN (moesin)
- EIF5B (eukaryotic translation initiation factor 5B)
- GDI2 (GDP dissociation inhibitor 2)
- PDLIM5 (PDZ and LIM domain 5)
- NT5E (5'-nucleotidase ecto)
- AXL (AXL receptor tyrosine kinase)
- ERBIN (erbb2 interacting protein)
- ITGA6 (integrin subunit alpha 6)
- THBS2 (thrombospondin 2)
- FLNA (filamin A)
- EFNA5 (ephrin A5)
- RPS2 (ribosomal protein S2)
- DCBLD2 (discoidin, CUB and LCCL domain containing 2)
- EIF4G1 (eukaryotic translation initiation factor 4 gamma 1)
- PDIA6 (protein disulfide isomerase family A member 6)
- TPR (translocated promoter region, nuclear basket protein)

Decreased expression (100):
- GAPDH (glyceraldehyde-3-phosphate dehydrogenase)
- TRIO (trio Rho guanine nucleotide exchange factor)
- IGFBP3 (insulin like growth factor binding protein 3)
- NDRG1 (N-myc downstream regulated 1)
- ABCA1 (ATP binding cassette subfamily A member 1)
- ZC3HAV1 (zinc finger CCCH-type containing, antiviral 1)
- HSPA5 (heat shock protein family A (Hsp70) member 5)
- FNDC3B (fibronectin type III domain containing 3B)
- COL8A1 (collagen type VIII alpha 1 chain)
- ABI3BP (ABI family member 3 binding protein)
- DLG1 (discs large MAGUK scaffold protein 1)
- KCNMA1 (potassium calcium-activated channel subfamily M alpha 1)
- FBN1 (fibrillin 1)
- SEMA5A (semaphorin 5A)
- IFIT2 (interferon induced protein with tetratricopeptide repeats 2)
- FN1 (fibronectin 1)
- ZFP36L1 (ZFP36 like 1 zinc finger CCCH-type)
- RSAD2 (radical S-adenosyl methionine domain containing 2)
- RIGI (RNA sensor RIG-I)
- SOD2 (superoxide dismutase 2)
- SPAG9 (sperm associated antigen 9)
- IFIT3 (interferon induced protein with tetratricopeptide repeats 3)
- ZBTB20 (zinc finger and BTB domain containing 20)
- GBE1 (1,4-alpha-glucan branching enzyme 1)
- LOX (lysyl oxidase)
- SERPINE1 (serpin family E member 1)
- AUTS2 (activator of transcription and developmental regulator AUTS2)
- RTN4 (reticulon 4)
- ADAMTS6 (ADAM metallopeptidase with thrombospondin type 1 motif 6)
- RUNX1 (RUNX family transcription factor 1)
- SDK1 (sidekick cell adhesion molecule 1)
- MX2 (MX dynamin like GTPase 2)
- MSI2 (musashi RNA binding protein 2)
- TNFRSF10B (TNF receptor superfamily member 10b)
- UBC (ubiquitin C)
- MEIS2 (Meis homeobox 2)
- CD109 (CD109 molecule)
- KLF7 (KLF transcription factor 7)
- ERO1A (endoplasmic reticulum oxidoreductase 1 alpha)
- ELL2 (elongation factor for RNA polymerase II 2)
- JAZF1 (JAZF zinc finger 1)
- SBF2 (SET binding factor 2)
- MARCKS (myristoylated alanine rich protein kinase C substrate)
- FNDC3A (fibronectin type III domain containing 3A)
- SERPINE2 (serpin family E member 2)
- SAMD9 (sterile alpha motif domain containing 9)
- GPC6 (glypican 6)
- PDE4D (phosphodiesterase 4D)
- P4HA1 (prolyl 4-hydroxylase subunit alpha 1)
- LOXL2 (lysyl oxidase like 2)
- BHLHE40 (basic helix-loop-helix family member e40)
- HELZ (helicase with zinc finger)
- SLC5A3 (solute carrier family 5 member 3)
- SLC8A1 (solute carrier family 8 member A1)
- IFIH1 (interferon induced with helicase C domain 1)
- MAP3K2 (mitogen-activated protein kinase kinase kinase 2)
- RBMS3 (RNA binding motif single stranded interacting protein 3)
- WSB1 (WD repeat and SOCS box containing 1)
- PRELID2 (PRELI domain containing 2)
- SCD (stearoyl-CoA desaturase)
- WARS1 (tryptophanyl-tRNA synthetase 1)
- ESYT2 (extended synaptotagmin 2)
- OASL (2'-5'-oligoadenylate synthetase like)
- GRB10 (growth factor receptor bound protein 10)
- FNIP1 (folliculin interacting protein 1)
- TEAD1 (TEA domain transcription factor 1)
- ZNF292 (zinc finger protein 292)
- AGAP1 (ArfGAP with GTPase domain, ankyrin repeat and PH domain 1)
- KDM3A (lysine demethylase 3A)
- NAV1 (neuron navigator 1)
- RAB1A (RAB1A, member RAS oncogene family)
- B4GALT5 (beta-1,4-galactosyltransferase 5)
- SLC25A37 (solute carrier family 25 member 37)
- KCNQ5 (potassium voltage-gated channel subfamily Q member 5)
- ANKRD10 (ankyrin repeat domain 10)
- HILPDA (hypoxia inducible lipid droplet associated)
- ADM (adrenomedullin)
- NAV2 (neuron navigator 2)
- SSBP2 (single stranded DNA binding protein 2)
- AKT3 (AKT serine/threonine kinase 3)
- DPYSL3 (dihydropyrimidinase like 3)
- KMT2E (lysine methyltransferase 2E (inactive))
- COL1A2 (collagen type I alpha 2 chain)
- MYOF (myoferlin)
- IQGAP1 (IQ motif containing GTPase activating protein 1)
- DDX60 (DExD/H-box helicase 60)
- AFF4 (ALF transcription elongation factor 4)
- RNF24 (ring finger protein 24)
- TIMP2 (TIMP metallopeptidase inhibitor 2)
- NT5C2 (5'-nucleotidase, cytosolic II)
- RPS6KC1 (ribosomal protein S6 kinase C1)
- SOX9 (SRY-box transcription factor 9)
- MXI1 (MAX interactor 1, dimerization protein)
- ZMIZ1 (zinc finger MIZ-type containing 1)
- POLR2A (RNA polymerase II subunit A)
- CUX1 (cut like homeobox 1)
- GNB4 (G protein subunit beta 4)
- DDIT4 (DNA damage inducible transcript 4)
- SEC31A (SEC31 homolog A, COPII component)
- DTNA (dystrobrevin alpha)
